Organism: Homo sapiens
Source: Enrichr library LINCS L1000 Chem Pert Consensus Sigs
Set type: genes differentially expressed after treatment with a drug or compound
Resource: https://maayanlab.cloud/sigcom-lincs/#/Download

Up-regulated or higher (247):
ABI2, ACKR3, ADGRA2, ADGRG2, AGA, AGTPBP1, AHNAK, AHR, ALDH3B2, AMDHD2, APOBEC3G, AQP3, ASCL1, ASF1B, ASS1, ASXL2, BAG4, BARD1, BCHE, BMPR1A, BRD3OS, BST2, CALCA, CALHM2, CALML3,
CALML5, CAPN2, CASP10, CASP8, CCL5, CCNF, CD99, CDKN2A, CDKN2C, CEACAM5, CEACAM7, CES1, CFH, CHEK1, CHEK2, CHODL, CHP2, CLIC1, CNOT4, CNPY3, COL3A1, COQ10B, CP, CR2, CRABP1,
CRABP2, CRIP1, CST6, CUTC, CXCL14, CYB5A, CYP4B1, DAPK1, DCLK1, DDAH2, DDX3Y, DENND1B, DNAJA3, DSC1, DSG1, DTX4, DYNLT1, EDN3, EEF1D, EFEMP2, EIF1AY, ELOVL4, EMID1, EMP2, ERLIN2,
EYA2, FABP5, FBXL12, FBXO11, FHOD1, FOXD1, FOXF1, FRZB, FZD10, GAL, GALNT6, GMPR, GPR107, GPX7, GSDMD, GSTT2, HAL, HAT1, HDAC1, HIBCH, HILPDA, HK2, HMGN3, HOPX, HOXB7,
HOXC10, HOXC6, HSDL2, HTATIP2, ID2, IFITM1, IGFBP4, IGSF3, IL11RA, ITM2C, JPT1, JUND, KDM5D, KIF14, KIF18A, KIF20B, KLK5, KLK7, KRT1, KRT2, LAMP5, LGALS1, LMO2, LPCAT1, LPL,
LRP4, LRRC17, LSM4, LY6E, MAB21L1, MAB21L2, MALL, MAOB, MARCKSL1, MATN2, MDK, MED27, MFAP2, MFAP4, MGLL, MKNK1, MSX1, MT1E, MT1F, MT1G, MT1H, MT1HL1, MT1M, MT1X, MT2A,
MXI1, NDE1, NEFH, NEK3, NES, NKG7, NPTX2, NSG1, NVL, NXT2, NYNRIN, OLFM1, OLFML3, OPHN1, OSR2, OTULINL, OXTR, PAPSS2, PCSK5, PEX14, PGS1, PITPNC1, PLAC8, PLCB1, PLIN2,
PLK1, POLG2, POLR3G, PRPF4, PTCH1, PTEN, PTP4A3, PUF60, PYCARD, QPRT, RAB13, RAB20, RBM6, RBP1, REEP1, RET, RMI1, RPS4Y1, RUNX3, S100A4, S100A7, SAMSN1, SAP30, SCD5, SCGB2A1,
SEMA4C, SERPINB3, SERPINB4, SERPINB6, SETBP1, SEZ6L2, SIVA1, SIX1, SLC25A12, SLC30A1, SLC35A5, SLC4A4, SLURP1, SMAD3, SNAP25, SNX7, SORBS3, SP3, SPARCL1, SPINK5, SPRR2B, STAP2, STK10, STRA6, SYBU,
SYT1, TARP, TCTN2, TEX30, TFF3, TFPI, TGFB3, TIMP1, TMEM131, TMEM176B, TMEM45A, TMT1A, TPBG, TRAPPC3, TSPAN13, TXN, TYRP1, UCHL1, UCP2, VAMP5, ZG16, ZNF593

Down-regulated or lower (245):
ABHD2 ABLIM1 ACO2 ACTN1 ACTR2 ADGRG6 AFP AKR1B1 ALCAM ALDH1A1 ALDH1A2 ALDH5A1 ALOX5 AMIGO2 ANXA1 ANXA3 AP1S2 AP2M1 AREG ASNS ASPN ATP6V1D ATP8B1 ATXN10 AZGP1
BAMBI BSG CA2 CALD1 CAMP CAV2 CCN1 CCN2 CCNB1 CD40 CD59 CD69 CD84 CDH13 CEACAM6 CEMIP CHI3L1 CHI3L2 CIAO3 CLC CLEC4A CNN3 COBL COL15A1 COL6A2
CORO1C CPE CRISP3 CSF2RB CTSZ CUX1 CXCL1 CXCL10 CXCL11 CXCL13 CXCL2 CXCL5 CXCL8 CXCL9 CYBB DDAH1 DEFA4 DEPP1 DKK1 DLG1 DNM1L EIF2S3 ELL2 F3 F5
FAM3C FBN1 FGFR3 FGL2 FHL1 FILIP1L FLNA FOXO1 FPR1 FPR3 FXYD2 FYB1 GABBR1 GADD45A GASK1B GBP1 GJA1 GLUL GNA11 GOLGA8A GPER1 GPNMB GPRASP1 GRB7 GRIA2
GSN HIPK3 HIVEP2 HLA-DQA1 HSPA8 HSPH1 ID1 IDO1 IFRD2 IGSF6 IKZF1 IL6ST IL7R INHBA ITGA6 JAG1 KCTD12 KLF9 KPNA2 KRAS KRT81 LCK LCN2 LCP1 LEF1
LITAF LRIG1 LRRC59 LTF LY96 LYN MAFB MAN1A1 MAN2A1 MAP3K5 MAP7 MARCKS MCTP1 METRN MFAP5 MICAL2 MMP12 MMP8 MPO MS4A1 MYH10 MYH9 MYO1E MYRF NBPF10
NPY NRP1 NUAK1 NUSAP1 OAT OSBPL10 P2RY13 PACSIN2 PAWR PCDH9 PDE4DIP PDE8B PEA15 PEG10 PEG3 PFKL PLAT PLAU PLBD1 PLK2 PLOD2 PLXNA1 PLXNB2 POU2AF1 PPM1H
PRG2 PRKAR2B PSAP PSD3 PSEN1 QDPR QPCT R3HDM4 RASGRP1 RCAN1 RELB RGCC RGS4 RUBCNL S100P SAMD4A SCD SDC2 SEMA3C SERPINA1 SERPINI1 SGK1 SGPP1 SLC25A14 SLC31A2
SLC38A1 SLC7A5 SLC7A7 SMC1A SNAI2 SOD2 SPINT2 SPOCK1 SPP1 SRC SRSF1 ST13 STAT1 STC1 STUB1 SULT1C2 SUN1 SYNJ2 TAL1 TBC1D4 TCL1A TCN1 TF TFPI2 TGFBR2
THBS1 TIAM1 TLR4 TM4SF1 TMEM158 TMEM259 TMEM47 TNFRSF11B TOX3 TPD52L1 TRIB2 TSPYL5 UBE2G2 VCL YWHAH ZBTB16 ZBTB38 ZNF652 ZNF91 ZWINT

Set: NSC-4644
